Gene list: LJP006 HS578T 3H-ZSTK-474-0.12
Species: Homo sapiens
Database: Enrichr library LINCS L1000 Chem Pert
Set type: genes differentially expressed after treatment with a drug or compound
Resource: https://clue.io/

Up-regulated or higher (49):
- PLN (phospholamban)
- ISLR (immunoglobulin superfamily containing leucine rich repeat)
- KLF4 (KLF transcription factor 4)
- PLA2G2A (phospholipase A2 group IIA)
- NDP (norrin cystine knot growth factor NDP)
- NELL2 (neural EGFL like 2)
- PBX1 (PBX homeobox 1)
- TIMP3 (TIMP metallopeptidase inhibitor 3)
- PKP1 (plakophilin 1)
- OLFM1 (olfactomedin 1)
- PDCD4 (programmed cell death 4)
- COMP (cartilage oligomeric matrix protein)
- TXNIP (thioredoxin interacting protein)
- CD36 (CD36 molecule (CD36 blood group))
- CYRIA (CYFIP related Rac1 interactor A)
- ASPN (asporin)
- ATF3 (activating transcription factor 3)
- CST3 (cystatin C)
- FADS1 (fatty acid desaturase 1)
- ABCA8 (ATP binding cassette subfamily A member 8)
- FNBP1 (formin binding protein 1)
- NRGN (neurogranin)
- IDH2 (isocitrate dehydrogenase (NADP(+)) 2)
- FZD7 (frizzled class receptor 7)
- CHRDL1 (chordin like 1)
- LDB2 (LIM domain binding 2)
- CYP26B1 (cytochrome P450 family 26 subfamily B member 1)
- MAN1A1 (mannosidase alpha class 1A member 1)
- APOD (apolipoprotein D)
- NR2F2 (nuclear receptor subfamily 2 group F member 2)
- ABHD6 (abhydrolase domain containing 6, acylglycerol lipase)
- ADH1B (alcohol dehydrogenase 1B (class I), beta polypeptide)
- SELENOP (selenoprotein P)
- TMT1A (thiol methyltransferase 1A)
- PNRC1 (proline rich nuclear receptor coactivator 1)
- DCN (decorin)
- MGP (matrix Gla protein)
- CALML5 (calmodulin like 5)
- GAS1 (growth arrest specific 1)
- IGFBP5 (insulin like growth factor binding protein 5)
- ALDH1A3 (aldehyde dehydrogenase 1 family member A3)
- BCL6 (BCL6 transcription repressor)
- ADRB2 (adrenoceptor beta 2)
- IRS2 (insulin receptor substrate 2)
- GOLGA4 (golgin A4)
- HOXA5 (homeobox A5)
- MAFB (MAF bZIP transcription factor B)
- TPSAB1 (tryptase alpha/beta 1)
- LOX (lysyl oxidase)

Down-regulated or lower (32):
ADM, C3, CD24, CDC50B, CHGB, CRIP1, CTSZ, CXCL8, DDIT4, DLK1, EIF1AY, HSPA1A, JMJD6, KRT23, KRT7, LAMA3, LOC100505650, MAP7, MAT2A, MLPH, MYH10, NFKBIA, PHLDA2, PRAME, PRKCH,
PSMD10, QPCT, RRS1, SCG5, SLPI, SNAP25, TRBC1
